Organism: Homo sapiens
Source: Harmonizome dataset LINCS L1000 CMAP CRISPR Knockout Consensus Signatures
Set type: gene perturbation
Association: gene-gene associations by differential expression of gene A following perturbation of gene B
Measurement: gene expression by L1000 assay

Increased expression (249):
CHI3L1, PHACTR2, TM4SF1, SERPINA1, NBPF10, GRIA2, PCNA, PCLAF, F13A1, ANPEP, CADM1, TYMS, GOLGA8A, EIF4G1, SELENOP, PDGFC, SCARB2, HACD3, HHEX, GATM, AGPAT5, ANKRD10, ADAM9, GGH, IQGAP2,
SPTSSA, ABAT, REV3L, KIF14, PDE8A, CD163, FZD6, KIF5B, ADGRL2, FNDC3A, TPBG, TASOR2, ALB, CPVL, ABCC3, ITM2A, SLC35G2, SLC26A2, PRC1, MAGEA3, DCPH1, MSANTD2, POSTN, TRIO, SLC38A1,
ITPRID2, GCLM, SPRY2, SDC2, NEAT1, ENOPH1, CCDC92, DLK1, DPYD, HMGCS2, RNASE1, DHRS2, SLC35D1, ZNF148, CHGB, RUFY3, CDH2, SLC25A13, CHI3L2, MRPS30, MGP, CEP55, VPS13C, PLOD2, DIO2,
NELL1, MTF2, CHD9, CCL2, ACSL3, RHOBTB3, PCDH9, GNAS, LMO3, CD14, LRP12, AGAP1, ZNF281, LIMCH1, PTCH1, TVP23B, IPO5, NFASC, ZIC1, LONP2, MACF1, DOCK9, KMT5B, NCK1, SCG5,
MAPK6, FASTKD3, ADGRL3, LRIG1, SOX11, HSD17B6, IGF2BP3, ARHGEF12, SOCS5, NRIP1, DKK1, SYNJ2, OSMR, EXPH5, CHKA, PMM2, GLS, NNT, PSD3, CPB1, ABHD3, CD164, AKR1C2, TMEM260, SLC46A3,
SC5D, PNMA2, UBE3C, KCTD9, DMD, NECTIN3, GABRE, OXTR, REV1, PAXIP1, DLG1, MAN2A1, ELP1, ORM1, CHN2, SGPP1, GOLIM4, CBX5, SAP30, KAT6B, PEG3, SCD, ELF5, DYNLL1, EDEM3,
DUT, COL3A1, DMXL2, UCP2, NAA40, STARD13, EML4, KCTD14, CDS1, CCP110, ABCD3, BTBD3, TM2D3, UGT2B28, USP13, CHD7, ARHGEF40, DPY19L4, YME1L1, MAGEA12, TMEM135, FDX1, NOTCH2NLA, CCL18, CNOT7,
MS4A4A, ATP6V0A1, IL6ST, EPS8, DAPK1, PDPK1, ASAP2, RNF111, EFHD2, HNMT, TNC, NPTN, DNMT1, EFR3A, AHSG, RTN2, C1QB, AKR1C3, MARCHF6, TIMM9, FNDC3B, CRIM1, H2AX, PPP2R5E, CEP350,
NES, ASPH, GPI, CPD, TRPS1, FRY, UBR7, EFNB2, SLC25A24, MCOLN1, ZWILCH, SUB1, CREBZF, CEP170, COMT, CLIP3, MANSC1, KLHL23, ELOVL2, AKR1C1, KCND3, NAA15, MMP2, RNPS1, FEM1B,
DST, ZBTB20, SPEN, SPTAN1, EXOC5, MPZL2, IGSF1, EPB41L4B, CDC50A, YAP1, ZWINT, SCAMP1, ACVR1, PHYH, RPS6KA2, RAPSN, ZNF91, TMED5, SOS2, MERTK, SHTN1, VSIG4, C4BPA, SLC29A1

Decreased expression (250):
IFITM1, MAL, GJA1, COG7, CHAC1, TUBB2A, GRB7, SERPINB6, ADIRF, SNCA, CSTA, BAMBI, ITM2C, PSMB9, ISG20, SERPINB9, ECM1, GYPC, STK10, SPON1, NUDT4, BAG3, AQP3, SLC6A8, ALDH5A1,
FABP4, IFI27, GSTP1, ASS1, MMP10, DNAJC15, AQP1, AEBP1, NVL, NQO2, LMCD1, WARS1, ATF3, MSMB, IRF7, TKTL1, DIPK1A, KRT13, CDH1, ELF3, HERC6, UBE2L6, EIF5A, SPINT2, PYCARD,
CCL5, SMARCD2, SNHG32, CALB1, GNPTAB, ATF4, TRIB2, KLK11, PIM1, LTB, CTBP2, TUFT1, SLC44A4, KRT5, AMMECR1, RGCC, ACP3, ERAP2, NARF, BIRC3, EZR, RGS10, PLAU, PSAP, AHNAK2,
NXN, CLDN7, THY1, GZMK, GMPR, RRAD, BCHE, NDRG1, CHKB, THBS2, HLA-B, RPA2, RSAD2, PWP1, CSRP2, KRT6A, HERC5, SST, SINHCAF, SCNN1A, BPHL, SERPINF1, HSPB1, MX1, MX2,
LCK, SLC1A5, GAL, TFF1, CD8A, GSTZ1, OCRL, IER2, APOBEC3G, MMP12, CRCT1, EHD3, IRF8, INHBA, PFKM, CCK, FXYD2, RARRES2, RPS4Y1, VCAM1, FKBP9, QPCT, HSPA2, BPGM, PITPNC1,
HAL, RHCG, CXCL12, TAPBP, PPP1R15A, SLC25A46, GZMB, EAF2, VAMP8, ZFP36L2, H1-10, NPIPB3, ZNF451, XPO7, PRKAB1, DEPP1, NKG7, SP110, TSPAN13, SLC2A1, CHRDL1, GALNT14, PTGDS, CASP10, SET,
CRELD2, DNAJB1, MME, SARS1, PRUNE2, CST7, CDC42, MLPH, FECH, ID3, FHOD3, RPS5, MUC5AC, PTGES, SLC25A1, MMP11, ERP29, CD248, SERPINB1, RPS14P3, EIF4E2, COPS7A, OAS2, IRF1, PLLP,
HMGA1, MRPS7, EIF1AY, BACE2, RPL14, VTI1B, PRR13, ATOX1, LCP1, OSR2, AHCY, PRR5, TXNIP, CCN2, PSMB8, ZNF185, BBOX1, PTPN1, CIAO3, MYRF, USP18, YPEL5, IFIT3, MDK, POU4F1,
MXI1, PIK3CD, AMZ2, SAP18, NDN, PSMF1, CRYBG1, MFAP2, SLC4A1, ACTA2, SUGCT, GNLY, RNF125, SMYD3, CCR7, GREM1, IFITM3, CST1, CDH16, CYB5A, NOL3, TOR3A, LAMP3, GATD3, EPHA1,
CD36, BLMH, ASRGL1, FMO1, BTN3A1, GIMAP4, LXN, RNH1, ACP5, IFI16, AHSP, TAP1, SELENBP1, JPT1, OAT, SLC38A2, TPM2, RIPK4, ARHGEF10, HSP90B2P, GZMH, PARL, MAD1L1, DDIT3, HSD11B2

Gene list: PRLR
prolactin receptor. This gene encodes a receptor for the anterior pituitary hormone, prolactin, and belongs to the type I cytokine receptor family. Prolactin-dependent signaling occurs as the result of ligand-induced dimerization of the prolactin receptor. Several alternatively spliced transcript variants encoding different membrane-bound and soluble isoforms have been described for this gene, which may function to modulate the endocrine and autocrine effects of prolactin in normal tissue and cancer. [provided by RefSeq, Feb 2011] (NCBI Entrez Gene Database, 5618)
Link: https://ncbi.nlm.nih.gov/gene/5618
